TMEM256
Homo sapiens, CM4AI KOLF21J CRISPRi Gene Perturbation Atlas, Harmonizome

Up-regulated genes (248):
AARD, ABCC11, ABHD6, ABLIM3, ADSS1, AKAP3, ALAS2, ALG9, ALOX15B, AMOT, ANGPT4, ANKRD22, ANKRD40CL, ANXA8, APOL3, APOL5, AQP1, ARL14EPL, ARL5C, ARMC5, ARSL, ATP13A4, AVPR2, B3GNT6, BAAT,
BCHE, BHMT2, BSX, BTBD16, BTC, C17orf114, C1orf232, C1orf87, C4orf17, C4orf36, C9, CABCOCO1, CAPN14, CAVIN2, CBY2, CCDC27, CCL27, CCN1, CCR6, CD80, CDC26, CDKN2A, CEACAM21, CHAD, CHST2,
CIMAP2, CLDN14, CLDN9, CLNK, CLRN2, COX4I2, CPLX4, CREG2, CRH, CRX, CRYBB3, CST9, CXCR5, CXXC4, CYP2C8, DAW1, DIABLO, DKK1, DLL4, DLX3, DNAJA3, DRC7, DRD2, DSG1, EFHD1,
ENC1, ENPP6, ENTPD3, ERICH6B, EVI2A, EXOC1L, FAM110B, FAM86B1, FBLN5, FCER1G, FCER2, FETUB, FGF4, FGF8, FNDC1, FOXB2, FOXD1, FOXRED1, FRMD8, GALNTL5, GATA3, GATC, GBP6, GCNT3, GFER,
GGT1, GH1, GLMP, GNA15, GOLGA6L4, GPANK1, GPR179, GPR55, GRIK2, GUCY2F, H3-5, H4C12, HAX1, HES2, HGFAC, HHIPL2, HNF4A, HPX, HSPB2, IGFBP7, IGFL4, IGIP, IL9R, IMP4, INSM1,
IRX4, KCNK3, KLF2, KLHL35, LCP2, LGALS4, LLPH, LRRC43, LRRC49, LY6G6C, LY6K, MAJIN, MAP1LC3C, MOV10L1, MPIG6B, MS4A4A, MTMR11, NAPSA, NAT16, NFKBIB, NHERF2, NLRP6, NMBR, NPAP1, NPIPB8,
NPPB, NR1H4, NTRK2, NUTM2A, ONECUT3, OR13A1, OR6B1, OR7G2, OTUD6A, P2RY2, PADI4, PARP10, PCDHA8, PCDHAC2, PCDHGA2, PCYOX1L, PDE6A, PDILT, PFKL, PGC, PHC2, PI16, PKP1, PLCG1, PLVAP,
PNMA8C, POF1B, POMC, PPA2, PRB4, PRDM16, PRDM7, PRICKLE4, PRPH, PRTN3, PSG9, PSMC3IP, PTP4A1, RAB29, RAMACL, RFPL3, RLN3, RNFT1, ROM1, S100P, SCNN1G, SELENOK, SEMA4F, SLC2A10, SNTG1,
SOAT2, SPATA31G1, SPEGNB, SSMEM1, SSTR4, STK11, SUOX, SVOP, SYNGR1, TACSTD2, TAGLN, TAS2R5, TBC1D26, TBC1D28, TCEA3, TCERG1L, TCF21, TEFM, TEX35, TEX48, THPO, TLCD2, TLR3, TLR8, TMA16,
TMEM255A, TMEM40, TMEM86B, TNPO3, TRADD, TRIM55, TSGA13, TTI2, TXLNB, U2AF1L4, UCP1, UGT3A1, UNC80, VAV1, VWDE, WFDC6, XCL2, YY2, ZBTB5, ZC3H11C, ZMYND10, ZNF347, ZWILCH
